Organism: Mus musculus
Source: Enrichr library RNAseq Automatic GEO Signatures Mouse
Set type: genes differentially expressed between conditions of a GEO RNA-seq study

Up-regulated or higher (250):
Pnpla3, Arxes2, Dapk2, Tmem68, Actr3b, Polr2k, Zfp874b, Mapk1ip1, Pfkfb3, Ttn, Gm12240, Med21, Tango2, Cpa3, Clic5, Stim1, Alkbh8, Sar1b, Rabep2, Nudt7, Fhip1a, Fbxo32, Clcn1, Amotl1, Prxl2a,
Dpf3, Zfp617, Zfp518a, Rin2, Atp1a2, Orc5, Fam13a, Dock4, Itgb6, Cpeb3, Ttc33, Tacc2, Samd8, F830016B08Rik, Agl, Mettl21c, Bsg, C2cd2, BC023105, Acsl1, Tob1, St3gal6, 2010003K11Rik, Mrpl22, Nqo1,
Hrc, Zfp119a, Tfcp2l1, Napb, Nrg4, Tmem106b, Cdo1, Pik3ip1, Lpl, Nudt18, Prickle3, Slc41a3, Klhl24, 1110059E24Rik, Ttll7, Sorbs1, Klf15, Tsc22d3, Slc25a25, Coq3, Nrip1, Gm26528, Clec2d, Plin4, Ubr3,
Slc25a42, Msantd4, Pcx, Cfd, Gm14391, Ppargc1a, Gpcpd1, Ap5s1, Mmd, Slc4a4, Zfp708, Net1, Acot2, Xtbd1, Crbn, Slc25a20, Zfp874a, Pdlim5, Shld1, Lpin1, Mical2, Ddit4, Cidec, Rdh14, Scd1,
Fkbp5, Myo5c, Dpep1, Tbc1d1, Amy1, Ublcp1, Fibin, Myh7, Trp53inp1, Ubl7, Nampt, Atp1b2, Clcn3, Gucd1, 9330159F19Rik, Pde7a, Lmod2, Vldlr, Retreg1, Rsrp1, Ubb-ps, Fyco1, Klhl33, Zkscan14, Mettl21e,
Zfp60, Ucn, Phka1, Idh1, Ddx3y, Sgms1, Pfkfb4, Zfp433, Mylk4, Tmx2, Sec24a, Pex13, Gm10240, Tcta, Glul, Abhd18, Gpd2, Harbi1, Pck1, Arrdc2, Zyg11b, Ppp3r1, Nr1d2, Ephx2, Tspan8,
Plin1, Tmem140, Sppl2a, Rnf128, Depp1, Abcd2, Pik3r1, Txnip, Mgst1, Nck1, Cyp27a1, Il15ra, Trp63, Pxmp4, Cdkal1, Pfkfb1, Sorbs2, Slc16a3, Vcp-rs, Hp, Wfdc1, Sesn1, Dok7, Tmem45b, Pdk4,
Ehhadh, Sec22a, Agpat2, Chac2, Lin52, Lcor, Gm4841, Dgat2, Amd1, Kcnj2, Ppp1r12b, Cpt2, Zfp1006, Plin2, Eif2s3y, Gpt2, Camk2a, Zfyve21, Smox, Kbtbd3, Cwf19l2, Mpp3, Atxn1, Wbp1l, Slc2a4,
Gm13370, Art3, Cyp2e1, 6430548M08Rik, Mtss1, Psmd5, Tmem86a, Pigu, Cpeb4, Macrod2, Eef2k, Ucp1, Thrsp, Fhod3, Psma1, Tmt1a, Max, Unc50, Atg9a, Pts, AI597479, Usp2, Ppara, Cpt1b, Prorsd1,
Cimap1d, Churc1, Gm28637, Prob1, Atosa, Cd46, Rnf150, Lep, Bloc1s6, Slc7a2, Il6ra, Trmt1l, Serpina3b, Adrb2, Hycc2, Hsf2, Svil, Ube2t, Cdc14a, Phkb, Fhl3, Ces1d, Mn1, Pdcd10, Egf

Down-regulated or lower (250):
Tagln, Ptma, Nherf1, Pfkp, Mest, Marcks, Actn4, Egr2, Sphk1, Fbrsl1, Stx11, Rps28, F2r, Ugcg, Pprc1, Relb, Olfml2b, Fyn, Bmp1, Gli2, Sertad1, Purb, Arhgap28, Tubb6, Sfpq,
Armcx2, Pxdn, B4galt5, Clcf1, Btg1, Cald1, Slco2a1, Gna12, Fndc3c1, Prox1, Ntn4, Gprc5a, Tagln2, Junb, Kdm6b, Acta2, Itga7, Ripk1, Nfkbiz, Hspa1b, Rps19, Arl4d, Tnfrsf12a, Zswim4, Gadd45b,
Map7d1, Cxcl1, Dtx4, Vcam1, Sox11, Cebpb, Nbl1, Rpl37, Ptprf, Sntb2, Skil, Lamc1, Gcc1, Coq8b, Plxnb2, Ppp1r12c, Nab1, Zfp36, Zfp36l1, Smc1a, Adamts10, S1pr3, Socs3, Plekho2, Sema3b,
Pax7, Sema6a, Map4k4, Clstn1, S100a10, Csrnp1, Megf10, Crip1, Phc2, Tmbim1, Baz1a, Ier2, Crip2, AC152063.15, Klf4, Gem, Mt2, Gxylt2, S100a11, Myd88, Runx1, Cdk2ap1, Mprip, Pam, Socs1,
Ier5, Rnf122, Tanc2, Ckap4, Ski, Fscn1, Rpl3, Irs2, Wtip, Rab20, Pxdc1, Pdpn, Slc44a1, Fxyd6, Frmd6, Trib1, Spry4, Plxnd1, Vwa1, Myod1, Gnb1, Rela, Asap3, Trim8, Ddah2,
Tpm4, Spry1, Egr1, Akt1, Smim3, Pvr, Csf1, Mboat1, Mvp, Nfatc2, Tpst1, Git1, Abca8a, Bambi, Gas1, Id3, Edn3, Csnk1d, Jund, Ifitm3, Plekhg2, Col16a1, Map2, Fam193b, Has1,
Marcksl1, Rpl37rt, Arid5a, Ccnl1, Fos, Scn5a, Fndc4, Gpsm1, Flna, Jdp2, Atf3, Alyref, Ubn1, Sytl2, Spats2l, Ndrg1, Msn, Unc45a, Col5a3, Mbd2, Heyl, Hs6st2, Gm13889, Dhcr24, Plk3,
Lmna, Hsph1, Tshz3, Fgfr4, Slc66a2, Bcl3, Notch3, Bcl7c, Calcr, Rbms3, Tgif1, Ptprs, Ltbp4, Zyx, Maff, Hsp90aa1, Itpkc, Piezo1, Nckap5l, Hspa1a, Pold4, Slc41a1, Rnf19b, Wsb1, Parva,
Smo, Gm15427, Ntn5, Abca8b, Hk1, Dnajb1, Drp2, Litaf, Msc, Arid5b, Nfkb2, Rrbp1, Errfi1, Colec12, Edem1, Itga5, Chd4, Pdlim4, Fosb, Sbno2, Ikzf4, Hid1, Emp1, Mob3a, Pmepa1,
Rhoj, Maged1, Ppp1r15a, Arl13b, Erf, Hmcn2, Myc, Arc, Ret, Rybp, Cdr2l, Pde1c, Chodl, Eef1a1, Clic4, Nfkb1, Stat3, Timp2, Rcn3, Ankrd29, Pakap, Rpl31-ps8, Tmem51, Samd4b, Prkx

Set: Transcriptional Quiescent Muscle Vivo GSE97399 7
Study: GSE97399
